CB-24-AT90_10uM
Homo sapiens, Harmonizome dataset NIBR DRUG-seq U2OS MoA Box Gene Expression Profiles

Dose=10uM, Monensin (Novartis, 441145)

Link: https://pubchem.ncbi.nlm.nih.gov/compound/441145
Set type: drug perturbation
Association: gene-drug perturbation associations by differential expression of gene following drug perturbation
Measurement: gene expression by RNA-seq

Increased expression (470):
SQSTM1, ITM2C, PGK1, FTL, UPP1, FTH1, GDF15, RPL13A, EIF1, ATP6V0B, EIF4EBP1, NPC2, ATF4, NDRG1, YIF1A, DCDC2C, RPL3, LAMA1, KIFC3, RPL4, TPT1, CTSA, RPL19, SERF2, CCL3,
SLC6A8, CD63, GRN, BEX2, P4HB, TRIB3, MRPL13, SEC61G, BEST1, CTSB, SLC2A1, EGFL7, RACK1, SEC13, NOP10, TMED3, VAT1, GABARAP, TNIP1, EEF1AKMT4, KDELR2, ENO2, GLRX, COPA, NOP53,
RPSA, LAMTOR5, TPI1, EEF1A1, VGF, RPL23, PPP1R15A, STX3, DDIT4, HM13, LONP1, LRRC8A, EEF1D, TMSB10, YBX3, IL18, RPS11, RPL27, RPLP1, TMED9, LDHA, SLC1A5, ETV4, NUPR1, RNF145,
TAC4, NME1-NME2, MAFF, ENO1, SFTPA2, MED10, RPL37, YKT6, SCD, HERPUD1, AVPI1, AKR1A1, LOC112694756, GPX4, AUP1, YIPF3, FOSL1, SLC43A3, ZNF114, DHCR7, HMOX1, MYDGF, FAM162A, RPS18, ARFGAP1,
ARLN, MIMS1, HDAC5, WBP2, OLAH, RPS3, CYSTM1, MYCT1, PIM3, SP140, IRAK1, LPCAT1, RPL7A, RPL27A, RNASEK, SURF4, RAB7A, RPS24, TPST1, ARF4, AP5Z1, HS1BP3, CEBPB, SAT2, RSL24D1,
RPL15, RPL5, SPNS1, RPS12, GALE, CTSD, PLEKHM1, RPL26, SDC4, TXNRD1, COPRS, SERP1, RPLP2, ALDOC, WDR45, GPNMB, CA9, ATP6V0D1, TOMM5, COX7A2L, PPIB, RPL12, HMGA1, SSR3, AMPD2,
SPHK1, BAG6, EIF3D, RPL29, ITGB5, DRC4, RPS21, ERO1A, MFSD12, ERP29, DDIT3, ACD, CLCN7, RPL6, HEXA, HTR3A, RNMT, MAP1LC3B, LAMP1, CIB1, DAD1, TMEM208, BNIP3L, SH2D5, RND3,
RPS8, EEF1B2, MYC, RPL34, RPS19BP1, DERL1, TRMT61A, PEPD, JUND, MRNIP, SDF2L1, GNPDA1, OCIAD2, PES1, RPL9, PYCR1, IER2, RPS5, MAX, PEA15, AIG1, SLC3A2, SSR2, CYP1A1, CNPY2,
MAFG, CREB3L4, RPS16, TOM1, PGM1, TRMT112, ATP6V0C, MGLL, CDK2AP2, SCAMP3, SUN3, EBNA1BP2, DMKN, UFM1, HMGXB3, CITED2, ATP6V0E1, GRINA, UBALD2, HRK, ARFIP2, ATAD3B, MFSD2B, YIPF5, HSPA5,
ANKRD11, JMJD6, SLC20A1, ETV5, RPL31, TAF13, VGLL4, BLVRB, NBEAL1, CAMK2N1, PHC2, TIMM44, SLC25A37, CYB561D2, S100A9, SYTL3, SLC2A3, BNIP3, DUSP5, RPL22, PPIF, RPL38, IL6R, SOD2, SLAMF7,
MYL12A, HLA-E, GET3, RRP12, ELOVL5, DBI, EIF3L, FKBP1A, EIF3K, IFI30, PCID2, NHP2, UQCRH, SLC52A2, OSGIN1, CASP4, RORA, ALOXE3, PI4K2A, PLIN2, RPS19, PHLDA2, GOLGA3, XBP1, MAP1LC3B2,
MCTP1, EIF3G, IMP4, WASF2, IER3, LPIN1, TRMU, CDK4, RRAGD, FOSB, SLC39A1, RPS6, BEX4, ATP1A4, PGCKA1, IL24, HSPA9, ALG3, AEN, HPS1, RSL1D1, SELENOS, PLK3, POLR3D, RPS27A,
FADS2, RBCK1, RPL32, CTTN, MAP2K3, EDARADD, C12orf57, WWC1, ZP4, OSTC, SREBF2, HLA-B, SLC39A13, SEC61A1, MGAT4B, ANKZF1, SMAGP, ITPA, INSIG2, SLC35B2, FRMD6, TMEM198, SERINC3, RPS4X, MFGE8,
DUSP3, HLA-A, CCL3L1, SLC25A6, RPL36AL, KXD1, PAQR3, POLR1D, GMNN, VAC14, RPL14, SPPL2A, RPS25, MT2A, TRIM25, SCG5, MSMO1, RPL10A, HPCAL1, LIMCH1, PTRH2, DUSP7, GULP1, MAPKAPK3, DNTTIP1,
TMEM45A, AHCY, SLC25A22, ISG20, OSBP2, CTDNEP1, ZNF598, CCNQ, NPRL2, CUTA, RPS3A, EIF3H, LTBR, IGF2R, TMBIM1, AREG, CLTA, NOP16, NEDD4L, ESRRA, DHCR24, ZNF622, GAPDH, CALR, G0S2,
TMX2, SYS1, NAPSA, PPY, OXA1L, ARL8B, NOL6, RPS27, KLF6, NPM1, NME2, YIPF2, LMBR1, MTSS1, PPP1R16A, UBC, TOLLIP, FBL, NAT9, ZNF593, RPS10, RBPJ, B2M, VIM, USP36,
BBC3, RPL18A, SH3D19, OAF, CDPF1, COX4I1, FASN, UNC13A, KTI12, GCN1, KHDRBS3, RPS28, UBXN6, RPS2, GPR3, NR4A1, SAV1, YRDC, STC1, MGAT5, COPG1, ASAH1, HBP1, ALKBH5, CCL2,
DPP7, PSMC4, PABPC1, SMDT1, WLS, GUK1, RPS13, KCNAB2, RPL18, AMDHD2, WDR74, PHGDH, RPL35A, RXRB, FAM8A1, WIPI1, FKBP15, CCN3, PTPRF, TYRO3, SLC35E1, SLC25A39, CPAP, A2M, MED8,
UBE2D3, TTC9B, E2F4, UAP1L1, NOL7, ARHGEF18, TM4SF19, PSMD8, IL1RAPL1, RPL7, TCEAL7, LYPLA2, RPLP0, TWNK, SPRY2, SSU72, GPANK1, SLC7A6, GPR146, CSTB

Decreased expression (493):
TPM1, DHRS2, CLPTM1L, TAGLN, UCP2, EDN2, ID1, SELENOW, SERPINE1, HSPB1, STMN1, RBP1, CENPM, ANXA2, CCDC80, CPA4, CRYAB, PDLIM1, GPX1, GPC1, CDCA3, FSTL1, CDC20, RRM2, PDLIM7,
S100A2, BIRC5, OAZ1, PSRC1, KRT17, TBCB, NDUFAF8, LOXL1, FOXS1, C1orf198, BMP4, LOXL4, CALM2, PDZD2, AKIP1, MAGED1, THY1, PLEKHG3, HAPLN1, CAVIN1, KRT8, ACTG1, FHL2, CLU, KRT81,
SERPINH1, KRT75, HRCT1, JPT1, UBE2C, TIMP3, AP2M1, SYNPO, TMEM37, MFAP2, TUBB4B, ANXA8L1, NDUFA13, MYL6, NF2, DCXR, GADD45B, CIRBP, KRT80, CXCL14, COX8A, TNNT2, ROGDI, GSDMD, TUBG1,
PAFAH1B3, CAV1, PDXK, COL1A1, GSTM4, CENPA, RHOBTB3, CRIP2, RASA4B, NME3, DGCR6L, NPLOC4, GAMT, GLS2, ANAPC11, MYL9, DYNLL1, ACKR3, MMP24, TOP2A, CAPNS1, UQCC2, CENPX, SYTL1, KIF22,
NES, TUFT1, PTTG1, MRPL30, TCP11L1, ITGAE, KIF20A, KREMEN2, NDUFAF3, MARCKSL1, MXD3, CHCHD5, NUCKS1, HYAL2, TPX2, CCDC24, TFDP1, ARHGEF40, MYL2, C19orf33, ARSI, ARHGEF39, C1QTNF12, TROAP, REXO2,
PFDN1, TACC3, RAB7B, RNASEH2A, LMCD1, SPSB2, LAMA5, TK1, SDC1, CARHSP1, MELK, CLIC3, IFT22, PLK2, S100A3, ZNF467, NT5C, HDGFL2, SMIM29, YWHAQ, NAA38, CREB3L1, IGFBP5, TBCD, BABAM2,
THOC6, CKAP4, GSN, CCNB2, PIMREG, DLGAP5, CDKN3, CCDC167, CBX2, MAD2L2, PSMC5, CNN3, POTEF, SACK1D, CDKN2C, AP1M2, C1orf53, PSME2, SCARA3, AHNAK, FES, FLOT1, MSRB2, HDGF, CDCA2,
ARF5, ALPK2, DTYMK, CENPO, APLP1, TP53I3, TUBA3C, FDXR, SPATA33, HR, MXRA8, LMNA, DCTN2, SYNGR1, LGALS1, E2F2, GLIPR2, L1CAM, CCNE1, DNAJC9, TEDC2, AKR7A2, ZDHHC12, NPPC, IMPA2,
FXYD6-FXYD2, HSP90AB1, VPS28, HCFC1R1, ASF1B, ZNF749, RNASEH2C, IFI27L2, OLFML3, PCLO, CSE1L, AGTRAP, PCLAF, DYNLL2, LIMS2, CISD3, ALDH3B1, PNKP, POLA2, PSMD2, NECTIN2, SPTAN1, PDGFRB, FAM229B, PPDPF,
DDAH2, BCAR1, CDCA8, LRRN1, WFS1, LAYN, WNT5B, CALB2, FZD2, TGFB1I1, NDUFA11, CXXC5, LCTL, BCAS4, AURKA, LPCAT3, CCDC85B, SLC25A10, MT1E, TCEA2, PSMB9, TENT5B, NREP, HSPA1A, CD70,
TIMM8B, ADGRG1, CBX5, MINDY4, KIF5B, GALNT2, SELENOH, MKI67, PSMB6, SUN2, AURKB, UQCC3, LYPD1, ATRAID, CCT7, COL16A1, XRCC6, POLR2L, NTHL1, WNT11, LAGE3, TMSB4X, APOBEC3B, TRIOBP, TMEM9,
SUMO2, ALPL, ENHO, BCL7C, MAB21L4, RIPOR2, GPRIN1, RHNO1, ETFB, FANCD2, DNAJB1, PTOV1, TMEM200C, DUSP28, RNF187, CALM1, SUPT16H, E2F1, CCNI, NDUFV1, UXT, KIF18B, PCSK7, RIMS3, HSD17B10,
ARL6IP1, SNRPA, IDH2, MRPS7, SNRPN, SLC12A7, COPS6, INPP5J, PDLIM2, PCOLCE, MVP, FUOM, CNN1, GNAI2, MRPS11, PIF1, ANKRD2, PGP, NXN, SMARCB1, THBS1, EPHB3, COX5B, CSDC2, EIF5,
ARL3, SNRNP25, RAP2B, SDC2, SOD1, HENMT1, FST, MCM3, MFAP5, MCM5, HMGB2, GPC2, HAUS4, LAMC2, PHPT1, PMM1, HNRNPC, COL4A2, FAM110A, IL32, MN1, TIPE1, HAUS8, CCM2, FADD,
MRPL40, FOLR2, PCBP4, TIMM13, CCNF, UQCRC1, NDUFA7, OBSL1, AAMDC, MAP3K7CL, CDC42EP3, KCNJ3, TMEM160, FAHD2A, ACADVL, ZBTB42, TCF25, CNPY4, PSTPIP2, DNAJA1, KRT14, MEX3A, ADAM19, HOMER3, COMMD4,
WNT6, KPNA2, STARD8, TMEM256, FBXO2, MCM6, MAP3K20, CKAP2L, CDKN2D, EPDR1, NCAPH2, SLC33A2, ZKSCAN2, YWHAH, NRGN, TGFBI, URGCP-MRPS24, AKR1B1, MRPL57, DBN1, DBNL, BIRC7, SPTB, GPS1, BEX3,
KNSTRN, ILF2, YPEL1, COPS4, PTPN9, SGCB, DCTN3, NDUFA9, NSMCE1, CGB8, UBAC1, TMEM106C, SEMA7A, EPS8L2, PLK1, CCDC28B, FOXO6, LRR1, SLC22A17, HJURP, LTBP3, SRP14, GLIS2, DNAJC8, AP2A1,
MBLAC1, DPYSL5, FUS, GALK1, CCND1, NLRX1, PDK2, MRPL14, MMP23B, PODNL1, CRABP2, STRA6, CDK1, PEX16, KANK2, CLDN4, GID8, ASAP3, NDN, FOSL2, VAMP1, ANXA1, FBXO44, PARP2, DGCR8,
CCNA2, FLNB, ANXA10, DIPK1B, SMTN, PSMC3, RASGRP2, CNN2, CCDC85C, EPHB2, COQ5, TIMM50, SMAD6, ADAMTS12, NAT14, ELP6, MICOS10, HSPG2, CCNB1, TNS3, MRPS34, CERCAM, POLD1, TIMM10, MYCBP,
SPAG5, KCNMA1, PDZD11, PPP4C, COL8A1, HNRNPDL, POLR3K, AXIN2, SLC2A4RG, SH3BP4, ZNF566, TUBB, EVL, MPP2, ALDH1B1, FANCA, VOPP1, TRIM28
